Organism: Homo sapiens
Source: Harmonizome dataset LINCS L1000 CMAP CRISPR Knockout Consensus Signatures
Set type: gene perturbation
Association: gene-gene associations by differential expression of gene A following perturbation of gene B
Measurement: gene expression by L1000 assay

Increased expression (249):
SCGB2A2, PEG10, SCGB1D2, HSPA1A, KRT14, GOLGA8A, KRT23, STC2, AZGP1, DHRS2, VTCN1, KRT5, DLK1, ARNT2, FABP4, DNAJA3, XIC, SCGB2A1, KRT17, GSTM3, DKK1, SERPINB2, UGT2B28, CPE, NIBAN1,
AMIGO2, SGCE, COL15A1, APOB, TACSTD2, RGS16, ALB, TM4SF1, APOA1, INHBB, SGK1, KRT15, GABRP, PHACTR2, NEAT1, RB1, CFD, SLC38A1, PRAME, GPC3, HMGCS2, SLC39A14, GNAS, AHSG, OSBPL10,
HS2ST1, MMP2, TGFBR3, TGFBI, TGFBR2, DSP, GSTA1, ABAT, PRSS21, MT1F, TRPS1, NOTCH2NLA, PHLDA1, MPPED2, AREG, SOX9, PEG3, APOH, MT1X, TRIB3, CD36, KRT7, GABRE, S100A4, RGS13,
AGT, CX3CL1, SERPINB5, SFRP1, TAC1, PDE8B, TNFRSF10B, TMED5, ELF5, INHBE, MT1E, HBB, TPBG, SCUBE2, MAGEA3, MOK, CX3CR1, SYNM, APOA2, ROBO1, RHOBTB3, NIT1, IL6, GRIA2, SCRG1,
PLEKHB1, IGFBP1, C3, TIMP1, F3, CRP, IGF2BP3, VEGFC, PTPRG, AQP3, ANXA3, CALR, SUPV3L1, NTRK2, RTN2, RAPGEF4, SORL1, SMARCA1, PDGFRA, HYOU1, POLR2D, PLOD2, SNAI2, PDE2A, ZNF83,
ZNF395, FKBP4, KANK1, APOC3, FNDC3A, APOD, MAP3K7CL, PPARG, PAX5, PDGFD, SERPINA1, ASPH, CTSA, COL4A5, CLEC2D, PAN2, PFKFB3, ADGRL4, MET, HSPA5, ADIPOR2, CRISP3, SLC39A6, DKK4, FAM13B,
LEPROT, BCAT1, CSAD, GNG11, PDZRN3, DMD, MT1HL1, TPD52L1, SRPX, REEP1, LRP2, AFP, IRS1, GAREM1, RAB29, PIP, ADM, KRT18, VAMP1, FADS3, ADGRG6, BICC1, MPZL2, COL11A1, MT1G,
NHS, SLC2A10, NOTCH2, YAP1, ADIPOQ, BTG1, SARAF, EN1, FOLR1, KRT8, SERPINA7, ACTG2, ZBTB35, CGA, HMGCS1, PLAGL1, C4BPB, SELE, SC5D, RUNX1T1, CCN3, CEBPA, RABEP2, MT1M, SERPINE2,
STK10, CD72, ORC1, SYCP2, MCFD2, CYTL1, NEU1, GAD1, PTHLH, EML4, SOX10, CDKN1A, HHEX, IGFBP5, DDX21, ARMCX3, RGL2, FGG, ALCAM, GBP2, TPP1, PLA2G4A, CEBPB, DIO1, LRRC8D,
EPB41L4B, OGN, ABLIM1, ADD3, TAF1D, SH3GL2, TIMP4, GBP1, DDIT3, MYBL1, TSC22D3, CPNE1, SLPI, DOCK9, ARHGEF40, PROM1, CD302, VTN, CD40, PSCA, S100A2, ROPN1B, ZNF512B, NAV2

Decreased expression (250):
CHP1, RPS4Y1, CASP10, EIF1AY, KDM5D, FAR2, TLCD3A, LAMP3, CA12, CEACAM5, ACP5, MZB1, EPHB2, LGALS13, VWA5A, DAPK1, PCNA, SRC, PRKAR2B, NVL, MMP12, ENPP2, PRUNE2, TADA2A, UCHL1,
PDZK1IP1, CLCA1, MUC4, SPON1, FIS1, RHOH, CD177, ENO2, SATB2, CELF2, MLF1, EAF2, GSPT2, RETREG1, LOXL1, MCM6, AOC1, TSPAN8, POLE2, CENPU, PRKCB, SCNN1A, POLR1D, MYCL, IDH2,
HOPX, SLAMF7, GALNT12, LST1, PLBD1, AGR2, RARRES1, BHLHE41, SEMA4D, PIR, MCOLN1, RAMP1, MUC5B, PLGRKT, POU2AF1, TXN, AKR7A3, PIM2, GPR183, DEGS1, TUBB2A, TNFRSF17, CXCL13, ALDH2, DDX3Y,
TGM2, CHKB, CDCA4, TSPAN1, SERPINB9, MYB, PTGES, LAPTM5, RNF144A, EDEM1, MOXD1, REG1A, SPINK5, FASN, RBM3, AHNAK2, DHDDS, ALDH3A1, SASH3, CD48, CD8A, DDR2, RFC2, IL2RG, FBXW7,
CLDN10, MDK, MPP1, SIVA1, RGS1, CD1A, PCGF2, AKAP12, NUDT11, TNFSF13B, ATP10B, RNASE6, GNA14, PALLD, CAPG, CTSH, REG1B, DUSP5, TRIB2, IER3IP1, TFDP2, ITGA4, AHCYL2, SELL, PRKCQ,
IL13RA2, MYO5C, GPA33, TPPP, INSM1, TMC5, TCTA, HNRNPL, DEFB4A, HMGB3, CD2, AIF1, DLD, TMOD1, ECI2, CCNF, MYH10, CETN2, RHCG, NOTCH3, STAT3, RFK, GINS2, AZIN1, LCN2,
COPZ2, NPEPL1, LGALS9, TOR3A, CRNN, RPS6KA1, ITPK1, TPM4, PER2, SULT1B1, ERAP2, ARPP19, LTBP1, DEFB1, CYTIP, PSMD13, LCP2, TUBA1A, DNASE1L3, KRT2, SLC39A8, MAOA, FAM30A, SH3GL3, SINHCAF,
NFKBIE, CEP15, SFTPC, BIRC5, CD300A, DPEP1, PRDX4, DHRS9, TNFSF13, PLN, AFF1, ELF3, ITM2C, LGALS2, CEACAM7, AKR7A2, STYXL1, GLTP, CCP110, MLPH, HMGB1, PTPRD, CRYM, PRIM1, TENT5C,
GNPTAB, TNFAIP3, HSPA2, SERPINF1, LEFTY1, SMARCD2, C14orf132, COPS2, TCTN2, RAB11FIP1, PGC, NKX2-1, CREB3L1, RHOB, LY6D, TMEM164, MUC13, H1-2, ESRP1, MALL, BAMBI, NUTF2, ALDH3B1, GALNT11, LRRC23,
PWP1, FCGR2B, LIAS, DNTT, BPHL, CDC45, ZNF264, MS4A6A, UBAC1, SLC44A4, SLC30A9, MCM5, HSD17B8, TBCD, PSIP1, TYRO3, GPNMB, S100A7, FUCA1, TBC1D8, PINLYP, MUC2, RGS10, CDH17, KRT1

Gene set: PIK3R6
phosphoinositide-3-kinase, regulatory subunit 6. Phosphoinositide 3-kinase gamma is a lipid kinase that produces the lipid second messenger phosphatidylinositol 3,4,5-trisphosphate. The kinase is composed of a catalytic subunit and one of several regulatory subunits, and is chiefly activated by G protein-coupled receptors. This gene encodes a regulatory subunit, and is distantly related to the phosphoinositide-3-kinase, regulatory subunit 5 gene which is located adjacent to this gene on chromosome 7. The orthologous protein in the mouse binds to both the catalytic subunit and to G(beta/gamma), and mediates activation of the kinase subunit downstream of G protein-coupled receptors. Alternative splicing results in multiple transcript variants. [provided by RefSeq, Feb 2014] (NCBI Entrez Gene Database, 146850)
Link: https://ncbi.nlm.nih.gov/gene/146850
